CARD11
Homo sapiens, Harmonizome dataset CM4AI KOLF21J CRISPRi Gene Perturbation Atlas

caspase recruitment domain family, member 11. The protein encoded by this gene belongs to the membrane-associated guanylate kinase (MAGUK) family, a class of proteins that functions as molecular scaffolds for the assembly of multiprotein complexes at specialized regions of the plasma membrane. This protein is also a member of the CARD protein family, which is defined by carrying a characteristic caspase-associated recruitment domain (CARD). This protein has a domain structure similar to that of CARD14 protein. The CARD domains of both proteins have been shown to specifically interact with BCL10, a protein known to function as a positive regulator of cell apoptosis and NF-kappaB activation. When expressed in cells, this protein activated NF-kappaB and induced the phosphorylation of BCL10. [provided by RefSeq, Jul 2008] (NCBI Entrez Gene Database, 84433)

Set type: gene perturbation
Association: gene-gene perturbation associations by differential expression of gene A following perturbation of gene B
Measurement: gene expression by RNA-seq

Increased expression (226):
OR2A1, DDN, GJB3, CD300A, SULT1A4, SIGLEC9, ASB12, OPRL1, SPINT3, ANKRD34A, RIMBP2, HYAL4, FGL2, RNF17, CD6, ALB, MYO7A, SLC5A1, COLEC10, SCGN, BSND, PPBP, PCDH8, TDRD6, TDRD9,
RNF39, SLC22A7, SLC22A6, PNLDC1, PANO1, PCDHGA12, PITX3, ASCL3, OR14A2, CPLX4, MRC1, LGALS4, DLX4, SPDYE11, OC90, NUDT18, ADAT3, SPINK14, LRRC63, BFSP2, TSPAN1, CHRDL2, LOC124901872, ELOVL3, ASB11,
MLN, TBC1D3L, LMNTD2, ABCC12, ASB5, DOK7, RAB36, ST6GALNAC1, PTH1R, PLAAT2, CIROZ, C8orf90, SMIM45, POU2AF2, GARIN4, TEX55, CFAP206, VXN, JAML, RASD2, OR8G5, ABCA8, TBX5, GZMM, AWAT1,
GOLGA7B, TMEM233, MAGEB1, RHOXF2, KLHL33, NKX2-6, KCNT1, OR2L2, RASAL3, ASIC3, PLEK2, PABPC1L2B, OOSP1, IL1R1, SAA2, UTS2, PGLYRP2, CCR9, PCDHA3, JMJD1C, TIGIT, QNG1, NOX3, HOGA1, PRAMEF12,
UGT2B15, CAMK2A, BPIFB1, SULT2A1, F2RL2, AQP7, KLHL1, MORC1, CABP5, LRCOL1, ENDOU, KRTAP5-10, GAGE10, NIM1K, LCT, EFCAB3, CDH10, MAB21L3, ADGRD1, TRIM7, GSC2, NKX6-3, TSPAN19, KLHDC1, SYT5,
SLC36A2, NLRP14, RPAP2, PRSS33, URAD, CCL17, SIAH3, ITGA8, FAM135B, KLK3, PRPH, SAMD9, HLA-DQA1, ART1, SERPIND1, HEPN1, CSF3R, PF4V1, ABCD2, C9orf57, SNTN, CACNA2D4, CD8A, GCM1, OR13A1,
RP1, C10orf90, PRSS56, TRAF3IP3, IFITM10, TRPM2, SFRP4, DBNL, TSC22D2, NIFK, TMOD1, PODXL, CDC20B, IGSF6, CC2D1A, F2R, LIN28B, PELI2, TIMM22, DLGAP2, RUFY4, STKLD1, OXSM, SLITRK3, ANGPT4,
ACTL8, RUNDC3B, NKX3-1, AFF4, ZNF609, BCL3, ANKRD24, DYRK3, ZCCHC9, AMER2, RGL4, KIF4B, MSRB3, GTF2A1L, C1orf216, SLC16A6, SFSWAP, ANO10, GDF6, GPHA2, FOXB1, SNAP23, DMXL2, MARS2, REV1,
AK8, PKM, UBE2Z, SPATA33, MYPOP, SH2B2, BRINP1, DHX30, CTCF, MUC19, ZNF296, RALY, PSTPIP2, GABRA3, BOD1, ACBD5, ELAVL1, DGCR8, MYO10, TCF19, TMEM106C, A1BG, UTP3, RLF, PTPRM,
SH3GLB1

Decreased expression (108):
EOGT, SLC47A2, CARD11, TSKS, GAL, NTNG2, INCA1, C11orf52, PPIP5K1, SBSPON, ARHGEF35, HSPA1L, GPR12, FAM43B, ZFP28, EPOP, CRYAB, PCDHB9, BTK, NOTO, PSD2, HYPK, CLEC4D, PRDM6, ZGLP1,
SPI1, MISP3, PLAAT4, MYADML2, GFY, SPACA9, SPRR2F, RGPD5, TEKT2, BEAN1, CER1, MTMR10, ZNF536, PELI3, MLXIPL, CA8, POLR2H, PCGF1, LGR5, COQ6, RHBDD1, ARFGAP3, ECH1, MOSPD3, COL5A3,
PRELID1, ZBTB43, SRSF6, PRPF31, FAF1, FDXR, RAPGEF3, PCDHB16, HSPA12B, DNAAF19, BRD7, BEND4, GABRG3, ZBTB5, SLC38A4, TCF24, WDR49, SPINK5, EPG5, CCDC88B, CPNE9, PCLAF, XKR5, VSTM2B, NAPG,
LACC1, OR2F1, CHST12, STAG2, FREM3, KCTD18, SEC14L2, MAGT1, CDH12, NUTM2G, PCSK1, NTRK3, HNRNPA1, SCG5, THAP4, NPAS2, GNAI3, HERC2, BASP1, SMCO2, USP27X, ASPG, DYNLT2, NGFR, JSRP1,
SCAMP4, APBA3, CFAP96, MRPL18, CDC40, TENM2, XYLT1, CLGN
